Set: CPC019 PC3 6H-BRD-K51556300-10.0
Species: Homo sapiens
Database: Enrichr library LINCS L1000 Chem Pert
Set type: genes differentially expressed after treatment with a drug or compound
Resource: https://clue.io/

Up-regulated or higher (69):
- PTK2B (protein tyrosine kinase 2 beta)
- CHRDL1 (chordin like 1)
- CHRNG (cholinergic receptor nicotinic gamma subunit)
- ANK2 (ankyrin 2)
- GPAA1 (glycosylphosphatidylinositol anchor attachment 1)
- PVR (PVR cell adhesion molecule)
- APAF1 (apoptotic peptidase activating factor 1)
- CYP3A43 (cytochrome P450 family 3 subfamily A member 43)
- DICER1 (dicer 1, ribonuclease III)
- BCAT1 (branched chain amino acid transaminase 1)
- CCR9 (C-C motif chemokine receptor 9)
- CBFA2T2 (CBFA2/RUNX1 partner transcriptional co-repressor 2)
- L1CAM (L1 cell adhesion molecule)
- EHMT1 (euchromatic histone lysine methyltransferase 1)
- NR2E3 (nuclear receptor subfamily 2 group E member 3)
- NOS3 (nitric oxide synthase 3)
- BCL2L10 (BCL2 like 10)
- FBXO9 (F-box protein 9)
- ZSWIM1 (zinc finger SWIM-type containing 1)
- DDX19A (DEAD-box helicase 19A)
- DHRS2 (dehydrogenase/reductase 2)
- IFNW1 (interferon omega 1)
- NOTCH1 (notch receptor 1)
- ATP6V1D (ATPase H+ transporting V1 subunit D)
- AP3S2 (adaptor related protein complex 3 subunit sigma 2)
- SGF29 (SAGA complex associated factor 29)
- APOE (apolipoprotein E)
- CLTA (clathrin light chain A)
- APEH (acylaminoacyl-peptide hydrolase)
- ADK (adenosine kinase)
- ARHGAP22 (Rho GTPase activating protein 22)
- ASMTL (acetylserotonin O-methyltransferase like)
- GRID2 (glutamate ionotropic receptor delta type subunit 2)
- CDH3 (cadherin 3)
- GRIK1 (glutamate ionotropic receptor kainate type subunit 1)
- DNAJC4 (DnaJ heat shock protein family (Hsp40) member C4)
- RENBP (renin binding protein)
- DPYD (dihydropyrimidine dehydrogenase)
- ASRGL1 (asparaginase and isoaspartyl peptidase 1)
- CCL25 (C-C motif chemokine ligand 25)
- CIZ1 (CDKN1A interacting zinc finger protein 1)
- PRB1 (proline rich protein BstNI subfamily 1)
- CTTN (cortactin)
- PTPRC (protein tyrosine phosphatase receptor type C)
- CDHR1 (cadherin related family member 1)
- C5 (complement C5)
- ERLIN1 (ER lipid raft associated 1)
- CEP72 (centrosomal protein 72)
- CPED1 (cadherin like and PC-esterase domain containing 1)
- DLEC1 (DLEC1 cilia and flagella associated protein)
- CLCN7 (Cl-/H+ antiporter 7)
- ARID5A (AT-rich interaction domain 5A)
- NAXD (NAD(P)HX dehydratase)
- NRG1 (neuregulin 1)
- VAV3 (vav guanine nucleotide exchange factor 3)
- ADH5 (alcohol dehydrogenase 5 (class III), chi polypeptide)
- SNCA (synuclein alpha)
- CRY2 (cryptochrome circadian regulator 2)
- GNB5 (G protein subunit beta 5)
- CDC27 (cell division cycle 27)
- ENTREP3 (endosomal transmembrane epsin interactor 3)
- HMGA2 (high mobility group AT-hook 2)
- ATXN2L (ataxin 2 like)
- LRPAP1 (LDL receptor related protein associated protein 1)
- ZSCAN5A (zinc finger and SCAN domain containing 5A)
- IMPDH1 (inosine monophosphate dehydrogenase 1)
- UBE2C (ubiquitin conjugating enzyme E2 C)
- HSD17B11 (hydroxysteroid 17-beta dehydrogenase 11)
- SLC27A3 (solute carrier family 27 member 3)

Down-regulated or lower (12):
ANKRA2 ATP2B2 BECN1 CDKN2A DUSP7 EED IFT122 LHCGR MAPKAPK2 MPP3 PLA2G4A TDRD3
